GSE182680,GSE182683 10 V 9 DEXAMETHASONE HUMAN
Homo sapiens, Enrichr library RummaGEO DrugPerturbations 2025

Study: GSE182680, GSE182683
Set type: genes differentially expressed after treatment with a drug or compound
Resource: https://rummageo.com/

Up-regulated or higher (507):
MTA3, NAT10, PSMA1, RBX1, EGLN1, SHMT1, DAZAP1, HDGF, TMEM60, CENPVL3, DAXX, ANGEL1, BTBD3, KLHL29, PFDN2, DDX27, PPP2R5D, QSOX2, YTHDF2, TMEM9, EIF3B, EIF2B5, CDK5RAP1, CLDND1, ANXA7,
PRCC, SPRY4, NREP, EEF1B2, TNPO3, HADHB, UROS, SSRP1, CTNNBL1, RCAN1, YWHAH, ATP5F1A, IST1, VTA1, CDKN2C, POLR1A, KIF20A, ITGB1BP1, CREG1, MEX3B, TMEM256, CIAO3, SLC25A3, POLR1B, YKT6,
FUS, CCT5, TSEN34, AFG3L2, RORB, PPIP5K1, TTI1, TYMS, VPS52, TP53BP1, NDUFB4, WDR82, RUBCNL, HMGB3, MSL3, CSTF2, CYB5B, PSMD13, GET3, PCNA, SSBP1, TUSC2, KDM5B, PSMA6, ILKAP,
RPL35A, HINT1, EIF2AK1, SAP18, MTPN, GALNT2, TPX2, TMEM214, BANF1, BMF, LONRF3, RBMX2, RSAD1, PABPC4, GTF3C2, FKBP1A, DUT, COX7B, JPT2, TACC3, SP5, TUBGCP2, FXR2, TMCO4, HNRNPL,
URB1, SLC39A7, CTNNB1, COPS7B, ATP5PB, CMTR1, DLAT, ABL1, OPN3, COQ8A, SCCPDH, GRID1, MRPS34, CRK, RPS8, REPS1, RAI1, TIMP2, RBM17, CORO1C, MRPL9, ATAD3A, PPIA, NDUFA1, PDHB,
CCNL2, METAP1, PRC1, ANXA1, TXNDC5, RNASE1, MAPK1, PSMB1, DNAAF5, RPL34, GPHN, GTSE1, LYPLA2, NUP93, SERINC1, PARP1, KLHDC2, GGA2, HNRNPUL2, CCNB2, ELP2, GOLM1, SHQ1, FOXN3, DRC11,
CHRNA3, NUDC, CBX6, BCL2L11, ARHGEF5, OSER1, LRRC59, MDH1, DCTN1, ABHD2, BLCAP, ENSA, MAP2K7, ALDH16A1, PRDX1, NAPSA, HSP90AB1, CD1B, RPS27A, RNASE7, ATP5MC3, MKRN1, CAMK1D, NAT14, SH3KBP1,
ARL4C, MRPL12, PRDX3, HNRNPH2, GOLGA7B, RNF181, HOOK2, ANP32A, IMPDH2, MYH10, NDUFS3, PRDX5, RNF103-CHMP3, PUDP, PSME3, CDCA5, HNRNPH3, AGPAT3, LSM14B, STX16, CHD7, SMAP1, TPRG1L, TIMM17A, ATG13,
PHF5A, PTBP1, TTC24, PIP4K2C, UBQLN2, TMEM258, TUBGCP3, SRPRB, AHCYL1, RCSD1, SMARCA1, ATXN1L, RNF10, UBN1, LDHB, ZCCHC3, DDX24, KHSRP, ANKRD10, FBXO21, CTDNEP1, MFAP1, BRMS1L, DKC1, XPO5,
ELOVL4, HADHA, FBXO34, MAGED1, IP6K2, DDIT4, PITPNA, GID8, GOLGA8A, RCOR1, U2AF1, UCHL3, VPS39, SENP3, ANXA4, PABPN1, RER1, HTATIP2, MOB3A, ELOVL1, ACIN1, LMNB1, EXOSC5, PCDH10, RPL17-C18orf32,
SSR2, PPA1, YWHAQ, TSR1, DPH2, IMMT, EFNB3, MIIP, CYREN, MCM3AP, PPP2CA, STK32B, MAT2A, CRABP1, RNASE3, ILF2, RNPEP, HNRNPA0, COX5A, UBE2E3, SDHC, RPS23, SNX1, LRRC42, DLGAP3,
ZNF239, RAVER1, APIP, CPOX, GOT2, SUGP2, WDR41, ARPP21, PKN1, TARDBP, ACTR1A, CCNB1, PDRG1, RPS29, RAD51, ZNF768, BTN3A2, ATRN, TSC22D3, NOLC1, SPATA13, RPL27A, OAZ1, ABCC5, DIAPH1,
PPT1, SPTAN1, FTL, KIAA1191, CBR1, ATP6AP2, SNRPA1, APLP2, SMC1A, PELP1, NSFL1C, ENTR1, ADH5, BCL2L13, METTL13, GTF3C5, TMX4, MRFAP1, GALNT12, UBE2Z, MRPS21, PSMD14, TAX1BP3, VDAC2, KBTBD4,
HNRNPA1, TTC4, PSMD1, VOPP1, ZDHHC4, RGS19, SAE1, ATP5MC1, HDLBP, UQCRH, PVRIG, ILF3, KBTBD11, KDM5C, AIMP2, SF3B2, NOP56, MCCC2, NUDT19, PLCB1, KPNB1, ADGRL1, HIGD2A, IARS2, KPNA2,
ZFP36L2, DLGAP4, MAGOHB, RPS9, CHMP5, PDIA4, MMP15, SRSF8, SRSF2, OXA1L, PRMT5, PTPN1, SDHD, CDK4, METTL17, EIF3C, PSMA7, PRNP, SURF6, XRCC6, KDM1A, SEC14L3, TCEAL4, RPS12, VDAC3,
DDB1, FAF2, CIAO2A, GORASP1, CD1E, WRAP73, COPS3, PDCD11, PSME1, EI24, USP5, CSDE1, AREL1, POFUT2, XPO7, PIP4K2B, SLC25A21, ARPC1A, DYNLL1, NRN1, STAC, GATD3, RPL15, IFT52, ERAL1,
YWHAE, KCTD5, PSMD4, EAPP, FJX1, FDPS, NELFB, PRMT6, IGBP1, RANBP1, SLPI, RPN2, RBBP7, RAB43, CAPZB, SF3A3, UQCRC2, IGF2BP3, RNF114, SNU13, PSMD11, WDR3, GALNT18, CPSF3, RCN1,
MTG2, KIAA1671, CDAN1, CCT3, DBNDD2, GOLIM4, KIF2C, HYAL3, FBH1, RAB11FIP4, MLC1, RRP1B, TEX261, C1QBP, GHITM, RNF7, GMIP, IPO5, ARMH3, DCTN4, EIF2AK4, TMSB15B, EIF4H, NAP1L4, SS18,
NDUFA10, TSPAN3, HSPA5, HDAC1, HNRNPM, ELAVL1, TXNRD1, DAB2IP, NELFCD, GAS7, STK11IP, RPL10A, CIRBP, PRDM13, TMX2, FDX1, UFC1, RBFOX2, RPL31, ZFTA, GDI2, CD59, KARS1, PRRC2A, COPS8,
STARD7, DNAJA3, PPP1R11, PARK7, DYNLL2, ERLIN1, ANKRD27, CPSF6, CCNF, YARS2, VAPB, ZNF598, CCDC6, NRBP1, KDM3B, SSBP2, S100A6, PSMB2, CROCC, AP2B1, SLC25A10, CEP76, SKIC8, PFDN6, PCBP1,
PGAM4, ALDH18A1, USP39, H2AZ1, PGK1, NEU3, CIAPIN1
